Gene set: Doxepin
Species: Homo sapiens
Database: Enrichr library LINCS L1000 Chem Pert Consensus Sigs
Set type: genes differentially expressed after treatment with a drug or compound
Resource: https://maayanlab.cloud/sigcom-lincs/#/Download

Up-regulated or higher (246):
TRAF5, DLK1, SC5D, TNS1, NNMT, CXCL12, TOP2A, PTTG1, P2RY14, COL6A2, QPCT, JAM3, LIPG, NUPR1, CYP3A5, MXRA7, RAB11FIP2, GRB14, RDH11, NPY, ATP6V1D, PLEKHA5, SERPING1, FGL2, RHOBTB3,
HSPB8, MTF2, RLF, MLXIP, EDN3, ASPM, CXCL13, IFRD2, TFPI2, MAP7, NUSAP1, LTBP4, PEG3, MAF, MAPKAPK2, ECI2, POLR2I, FABP1, TGFB1I1, CHAC1, DNAJB6, TIMP1, UBE2M, TNC, CCL19,
SLC25A46, CALML5, RNASE6, FADS2, LDLRAD4, CHST2, NSG1, CD58, HOXC6, PRKCQ, DACT1, ADA, MSX1, ACTG2, SPOCK1, SMC1A, RBPMS, SCD, EPHB2, CD320, SERPINA1, SEZ6L2, PRKD3, FOXF1, TRIM28,
PSMA2, PIM2, DAAM1, FBXO11, GULP1, CLGN, SCGB2A1, NPTX2, PAQR3, CDH2, CST1, SKAP2, DIO2, MEOX2, DES, IRF8, PRKCA, MAZ, C3, SYT1, CTH, KIF1A, LBH, ZBTB20, TNFRSF11B,
INSIG1, DCK, ARHGEF10, SLC25A37, TGFBI, NOSIP, ARG1, SERINC5, GSTO1, CXCL9, MICAL2, MSMO1, PRIM1, HLA-DMB, CKB, SST, RASGRP2, COL6A1, RPA3, GTSE1, SORBS1, L1TD1, DSE, TCF4, SH3TC1,
CCN3, NEFM, CCND2, IGFBP5, HLA-DPB1, CNN1, TSPAN12, NT5DC2, WDTC1, KCNN2, SERPINA5, EAPP, GNA11, SORBS3, ATP13A2, SNAP25, GPRC5B, MYLK, ZNF586, COXFA4, CDC45, SCARB1, LEF1, FGF13, HSPA8,
ZBTB18, TNFSF10, FIS1, PCNA, NANOG, IL6R, IGF2BP3, WSB2, CD81, CCR2, GMPR, C7, FDFT1, HOMER2, PKIG, CYCS, PLS3, RGS5, PRAME, PCP4, MRPS12, GUCY1A1, SLC7A5, C1R, SPEN,
SPRY4, KANK2, CFH, PLA2G2A, INHBA, MPPED2, KLHL21, KIF14, HEPH, AKAP8L, TLR4, KLK2, SLC39A14, CCDC86, IL33, CFB, SCG5, EEF1A2, SLC38A1, AMD1, FASN, CPM, MRPS16, MITF, THBS4,
COCH, KCNK3, NPY1R, PLAT, SLC30A1, PTGIS, POLE, PLN, SMTN, EPHA3, COL4A2, HLA-DPA1, HOXA10, UBE2S, NKX3-1, TNNT1, TMEM106B, NID1, LDB3, NRN1, ENPP2, CDC20, PTGDS, PDLIM3, CPVL,
HMGCS1, ADAMDEC1, AK4, GNG12, TMEM158, GOLGA8A, PLK1, ZDHHC4, TWF1, FILIP1L, HLA-DRA, REEP1, CDKN3, POLR1D, ACTC1, PAGE4, AMIGO2, PROM1, COX7A1, ENPP1, ST6GALNAC2

Down-regulated or lower (242):
AREG, GCLM, MAPK14, AKR1C1, EIF2AK3, EPAS1, AKAP8, PLEKHB1, EIF1AY, TP53I3, ADGRG6, TMEM9B, BACH2, IL1RN, PBX3, CLDN1, TES, SFTPC, SHC1, MLLT10, GTF2I, CPA3, MX2, PTPRK, PLIN3,
ZFP36, ERBB4, ELAVL1, LPL, CCN5, S100A9, FEZ1, CYP27A1, FGG, PRMT2, NUDT21, DNAJC10, GAS1, RBP1, NQO1, SPRR3, MCCC1, TREM1, GLUL, IRS2, DEFB1, RNH1, RFNG, CCL4, JAK1,
IVNS1ABP, B3GNT2, AKR1B1, CTNND1, OBSL1, IKZF1, DDX3Y, NFATC3, CAB39, EGFL6, SSBP2, IQGAP1, KRT15, ALCAM, CYP1A1, ABI2, KRT13, CD1A, TACSTD2, CYP1B1, MFSD6, ALDH3B1, TMBIM1, POSTN, KYNU,
MYO1B, ELF5, QDPR, DNMT3A, MCOLN1, AOC1, SFTPD, RRS1, LAMP3, TPSB2, RPS4Y1, MPZL2, PAPSS1, CALM3, CHI3L1, ACKR3, RCBTB2, FAIM, PER2, TENT5A, EEF1D, ITGBL1, PHLDA1, SLC6A14, RTN3,
NUDT9, PRPF4, PTGES, CDKN1A, PTGER4, CCDC6, FZD5, ABCC5, SCEL, AKR1C2, PKP1, CLDN8, MARCO, VAT1, FUS, CTSA, RALB, KRCC1, ATF3, FUBP1, BECN1, DHRS9, FABP4, POGK, CYP4B1,
SCGB1A1, COQ8A, HOMER3, UBE2E3, DYNC1I2, HMOX1, DCSTAMP, TPSAB1, SPRR1B, TJP2, CES1, SUMO3, GABRP, CCL5, MUC4, MAMLD1, SERPINB2, KCNJ15, DDR1, FBXL2, EPB41L4B, MMP19, ARHGEF5, KRT6A, ITGB2,
KDM5D, SLC2A3, ADAM10, CXCL8, HP1BP3, KIDINS220, CDH1, GPX7, SORL1, TMPRSS4, SEMA4C, CTTN, CBFB, GSN, CSTA, TKTL1, FBP1, SCARB2, IRF6, CRYAB, NPR3, PUF60, PRKCH, STK38, TGFBR2,
DUSP1, SLC43A3, KRT17, SIX2, KCTD20, PPIB, ESRP1, LAMB3, CAPRIN1, SCYL2, SFTPA2, HPD, KRT5, NEBL, ESRP2, SLC6A6, FOSL2, NR2F1, FAM171A1, ODC1, CNOT4, PTX3, DSG2, SIK1, MBTPS1,
FTH1, UPK1B, COL14A1, AGFG1, PSMD5, TMOD3, ATP6V0A4, TLK2, CHEK1, LGALS3, PFN2, ATP1A1, SH3YL1, EPCAM, RAB11FIP1, UFC1, SPP1, RGCC, CD248, CCL20, MINDY1, NR4A2, CD55, GNA13, VEGFD,
ADCY7, CAVIN2, CXADR, SQOR, HBB, PPL, HSPD1, DHRS1, S100A7, BPIFA1, S100A8, CCL22, KRT19, FOXC1, BSPRY, EXOC5, VPS35
